# SERPINB2

Organism: Homo sapiens
Source: Harmonizome dataset LINCS L1000 CMAP CRISPR Knockout Consensus Signatures
Set type: gene perturbation
Association: gene-gene associations by differential expression of gene A following perturbation of gene B
Measurement: gene expression by L1000 assay

serpin peptidase inhibitor, clade B (ovalbumin), member 2.  (NCBI Entrez Gene Database, 5055)

Increased expression (250):
CXCL9, CXCL10, S100A8, S100A9, LTF, FST, GBP1, IDO1, PERP, ID1, PLS3, PRKAR2B, ASNS, EFEMP1, CLEC7A, CXCL11, S100A2, GBP2, NEAT1, DNAJA3, PDGFC, RIN2, CSRP3, ANXA1, MNDA,
EVI2A, CHI3L1, CD2, GSTM3, ARHGEF12, HACD3, PEG10, FTH1, IFRD2, FCGR2A, CNN3, CD55, GNG11, SLC38A1, CITED2, CPVL, TIMP3, RGCC, RAD23B, CLEC2B, APOBEC3B, PLBD1, SLC1A3, VTCN1, ANXA3,
MARCHF6, GNAS, TCEAL9, CXCL13, WARS1, SLC38A2, TMEM230, AMIGO2, SCARB2, FGL2, LRRC15, SSBP2, P2RY13, DEPP1, GARS1, LIMCH1, PER3, SH3GLB2, MECOM, CHST2, TPM4, SKAP2, PITX1, PLAAT4, SIRT3,
IFI44L, FAM13A, SPTSSA, MET, ELL2, CDA, PLXNC1, SOX9, NMU, CAPRIN1, NPL, ADM, EXOC5, FGFR3, COLEC12, CEL, CREB1, SC5D, KRT23, KLF9, DSP, ATF3, FOXF2, INSIG1, CTSZ,
C5AR1, RANBP9, TNFSF4, CKAP4, CYBB, DLG1, TBC1D9, CD59, ITGA6, CDK14, LY96, CPE, SYNGR3, TFRC, IL6ST, SLC14A1, DNAJA1, PLA2G4A, OGT, FPR1, RDX, TLR1, CIAO3, TRAM1, DPYD,
NUPR1, MCTP1, NUAK1, CD164, TIMM22, SH3TC1, CD52, PGGHG, SLC7A7, EHF, KRT18, SYNE3, PDZD2, ID3, GUCY1A1, PDP1, RC3H2, CXCR4, ALOX5, KRT7, PPL, KRT17, BTN3A3, S100A7, CFLAR,
LOX, PTK2, REXO2, SLC16A1, CBX6, RASGRP1, NXN, IL1RN, NPM3, GZMB, NIBAN1, IL2RB, MRPL40, USP15, CA2, FBN1, TNFAIP2, WIPF1, SET, ATXN10, MGAT4B, IL7R, MAPK1, SLC7A11, MSMO1,
LYZ, EIF2S2, TRIB2, ZNF91, GZMA, LEPROT, CHST15, ADAM9, THEMIS2, VAMP7, GPR37, CP, CD86, PTPRC, NOX4, CCNA2, CD48, CALD1, FYB1, B4GALT1, ZEB1, GLUL, SPRR3, GRP, TGFB1,
HCP5, DYNLT1, ZFPM2, LILRB2, INHBB, VSIG4, AUTS2, HTRA1, NNT, NMRK1, TYMP, SORT1, SSX1, EDN1, SIX1, PHACTR2, IARS1, IVNS1ABP, CAPN7, SLBP, NFE2, CTSK, SERPINB8, BSG, GASK1B,
CADM1, COL11A1, IFI16, KRT5, ANKS1B, APOBEC3A, BEX4, KDM7A, IFI44, NUP155, TMPRSS4, HLA-DPA1, CHMP5, IFITM3, CD46, GZMH, MAP7, ITGBL1, LILRB1, IDE, CLEC5A, PPT1, CLDN4, AUH, S100A12

Decreased expression (250):
GAPDH, PUF60, TFF1, OLFM4, TFF3, CXCL14, MATN2, MUC2, USP7, MT1X, DACH1, MT1E, AGTR1, IGFBP2, EPHB2, LSM5, CRABP1, MT1F, GOLGA8H, DLK1, EEF1A2, CDH3, CXCL5, GRIA2, ALCAM,
LGALS1, CLCA1, DEFA5, TAC1, GREB1, NCAM1, EEF1D, CXCL6, MT1H, GPA33, FABP1, CRIP1, LRP4, CYP3A5, CHGB, LAMC2, ABCB1, CALML4, NPY1R, MT1G, MT1HL1, CDH2, MSLN, RARRES1, LGALS4,
PROM1, BEX1, CDH17, LAMP5, MSX1, NSG1, KBTBD11, SRPX, SMAD2, RAI2, ITM2C, CHEK2, LEFTY1, CCL21, MUC4, DES, SEMA6A, ESR1, ARID4A, SPINK4, POLG2, IGF1, ALDH1A2, COL14A1, MYH11,
DEFA6, PLA2G2A, XPNPEP1, GPM6A, KRT20, ARHGEF40, SPINK1, NES, NPTX2, ASRGL1, CEACAM5, GRB14, AQP3, APOD, BCHE, HOXC6, PLAT, PLAGL1, IGFBP4, SNX11, SORBS3, C7, FCGBP, SNAP25, FAM171A1,
TMEM100, MAST2, FAR2, NR1I2, CLEC11A, PMEPA1, CEACAM7, BIN1, L1TD1, SMAD3, TBCB, MAPKAPK2, EDN3, DDB2, ZG16, CAPN6, TIMP4, TRIM8, PTDSS1, NPIPB3, TNS1, PDZK1, GPM6B, CDH1, SCRIB,
SEMA4C, CLDN5, DUOX2, NMB, MAB21L2, REG3A, TGFBR3, ZDHHC6, CCL20, NCAN, LGALS3BP, PTGER2, SLC26A3, RUBCNL, TTC39A, SETBP1, CYBA, NEFH, SEZ6L2, KARS1, TBX3, TCF7, FLNC, TYRP1, SPON1,
SACS, WT1, MAGED2, PDZRN3, SERPINA3, SCUBE2, TNIP1, PTBP2, TUBA1A, AQP1, DNAJC12, TRH, KLK6, PRUNE2, SERINC5, TNFAIP3, RABEP2, RRAS2, DAXX, SMTN, TM4SF20, REG1B, ANXA6, LRRC19, RPS6KA1,
ADO, GPX7, RAMP1, UGT2B17, MUC5B, NFASC, LY6E, A2M, ACTC1, MSMB, CES1, SCD5, GUCY2C, TGFBI, SI, LYVE1, MYO1A, TCN1, HOMER2, LIF, TRAF5, LGALS13, CHRDL1, HS3ST2, MAGED1,
FGB, PIK3C2B, PID1, COQ8A, ADGRG2, TRIM36, PCGF2, FGFR1, HBB, ACOT7, UGT2B15, NOTCH2NLA, TWF2, MAOA, CARTPT, RET, NAT2, QPRT, ABCG2, NOX1, FOSL2, BICD1, IGF1R, CYP2A6, PTPRN2,
MFAP4, CHP2, IMPDH2, COL6A2, GIPC2, CTBP2, AOC1, MPPED2, PRKAR1A, PIM1, CXCL12, LOC283683, NR2F6, RBM34, ACTA1, HEPH, TMEM131, AZF1, NUP58, LPGAT1, ELAC2, PCOLCE2, PCSK1, EPN2, PLK1

Link: https://ncbi.nlm.nih.gov/gene/5055
